CPC008 HT29 6H-thiophene-2-carboxylic acid benzothiazol-2-ylamide mls-0446110.0001-10.0
Homo sapiens, Enrichr library LINCS L1000 Chem Pert

Set type: genes differentially expressed after treatment with a drug or compound
Resource: https://clue.io/

Up-regulated or higher (18):
ABCC8 ADH5 ARHGAP25 ASIC2 BUB1 C5 DCUN1D4 DDR1 DERA DSP ELK4 GNA11 H3C11 HSPH1 INPP1 MELK MISP MNAT1

Down-regulated or lower (24):
- APOA1 (apolipoprotein A1)
- CCNC (cyclin C)
- CHML (CHM like Rab escort protein)
- DCAF11 (DDB1 and CUL4 associated factor 11)
- DUT (deoxyuridine triphosphatase)
- ECPAS (Ecm29 proteasome adaptor and scaffold)
- FGA (fibrinogen alpha chain)
- GNG5 (G protein subunit gamma 5)
- HUS1 (HUS1 checkpoint clamp component)
- IFT81 (intraflagellar transport 81)
- IL16 (interleukin 16)
- KAZN (kazrin, periplakin interacting protein)
- KCNQ2 (potassium voltage-gated channel subfamily Q member 2)
- KIAA0319L (KIAA0319 like)
- LHCGR (luteinizing hormone/choriogonadotropin receptor)
- LHFPL6 (LHFPL tetraspan subfamily member 6)
- LOX (lysyl oxidase)
- NFX1 (nuclear transcription factor, X-box binding 1)
- OR10J1 (olfactory receptor family 10 subfamily J member 1)
- PDPK1 (3-phosphoinositide dependent protein kinase 1)
- PGGT1B (protein geranylgeranyltransferase type I subunit beta)
- PMS2P5 (PMS1 homolog 2, mismatch repair system component pseudogene 5)
- PNLIPRP2 (pancreatic lipase related protein 2 (gene/pseudogene))
- TGFB1 (transforming growth factor beta 1)
